Gene list: Esmolol (hydrochloride)_NCI-H2122
Species: Homo sapiens
Database: Harmonizome dataset Tahoe Therapeutics Tahoe 100M Perturbation Atlas
Description: Esmolol (hydrochloride) perturbation in NCI-H2122 cell line (Tahoe Therapeutics)
Set type: drug perturbation
Association: gene-drug perturbation associations by differential expression of gene following drug perturbation
Measurement: gene expression by RNA-seq

Increased expression (100):
- GAPDH (glyceraldehyde-3-phosphate dehydrogenase)
- SMAD3 (SMAD family member 3)
- EGFR (epidermal growth factor receptor)
- EZR (ezrin)
- COL6A3 (collagen type VI alpha 3 chain)
- ASPH (aspartate beta-hydroxylase)
- ITGB1 (integrin subunit beta 1)
- SDC4 (syndecan 4)
- LRRFIP1 (LRR binding FLII interacting protein 1)
- PABPC1 (poly(A) binding protein cytoplasmic 1)
- VIM (vimentin)
- KYNU (kynureninase)
- PLAUR (plasminogen activator, urokinase receptor)
- B2M (beta-2-microglobulin)
- TBC1D22A (TBC1 domain family member 22A)
- COL6A1 (collagen type VI alpha 1 chain)
- FTL (ferritin light chain)
- PHLDB2 (pleckstrin homology like domain family B member 2)
- DCBLD2 (discoidin, CUB and LCCL domain containing 2)
- PSME4 (proteasome activator subunit 4)
- HMGA2 (high mobility group AT-hook 2)
- NAMPT (nicotinamide phosphoribosyltransferase)
- PDLIM5 (PDZ and LIM domain 5)
- EPAS1 (endothelial PAS domain protein 1)
- MAST4 (microtubule associated serine/threonine kinase family member 4)
- CTNNB1 (catenin beta 1)
- MCL1 (MCL1 apoptosis regulator, BCL2 family member)
- MYH9 (myosin heavy chain 9)
- JUN (Jun proto-oncogene, AP-1 transcription factor subunit)
- CSNK1A1 (casein kinase 1 alpha 1)
- CD44 (CD44 molecule (IN blood group))
- TRIO (trio Rho guanine nucleotide exchange factor)
- SPAG9 (sperm associated antigen 9)
- STC1 (stanniocalcin 1)
- NF1 (neurofibromin 1)
- CEMIP (cell migration inducing hyaluronidase 1)
- H3-3B (H3.3 histone B)
- SETD5 (SET domain containing 5)
- ATP13A3 (ATPase 13A3)
- KTN1 (kinectin 1)
- VCL (vinculin)
- UACA (uveal autoantigen with coiled-coil domains and ankyrin repeats)
- ANXA2 (annexin A2)
- COL1A2 (collagen type I alpha 2 chain)
- RTN4 (reticulon 4)
- NDRG1 (N-myc downstream regulated 1)
- IFIT2 (interferon induced protein with tetratricopeptide repeats 2)
- SEC24D (SEC24 homolog D, COPII component)
- INHBA (inhibin subunit beta A)
- ADGRB3 (adhesion G protein-coupled receptor B3)
- PTPN12 (protein tyrosine phosphatase non-receptor type 12)
- JUP (junction plakoglobin)
- SEC31A (SEC31 homolog A, COPII component)
- EGR1 (early growth response 1)
- AFF1 (ALF transcription elongation factor 1)
- NFAT5 (nuclear factor of activated T cells 5)
- TXNIP (thioredoxin interacting protein)
- MT2A (metallothionein 2A)
- SCD (stearoyl-CoA desaturase)
- BRD4 (bromodomain containing 4)
- ETS2 (ETS proto-oncogene 2, transcription factor)
- BHLHE40 (basic helix-loop-helix family member e40)
- ELL2 (elongation factor for RNA polymerase II 2)
- IGF2 (insulin like growth factor 2)
- JMY (junction mediating and regulatory protein, p53 cofactor)
- RPS12 (ribosomal protein S12)
- PHF3 (PHD finger protein 3)
- WWTR1 (WW domain containing transcription regulator 1)
- SERPINE1 (serpin family E member 1)
- KMT2C (lysine methyltransferase 2C)
- BIRC6 (baculoviral IAP repeat containing 6)
- MAP4K4 (mitogen-activated protein kinase kinase kinase kinase 4)
- ZC3HAV1 (zinc finger CCCH-type containing, antiviral 1)
- SRPK2 (SRSF protein kinase 2)
- RPL28 (ribosomal protein L28)
- MYOF (myoferlin)
- OGA (O-GlcNAcase)
- REV3L (REV3 like, DNA directed polymerase zeta catalytic subunit)
- COL1A1 (collagen type I alpha 1 chain)
- SLTM (SAFB like transcription modulator)
- ARID5B (AT-rich interaction domain 5B)
- COPA (coat protein complex I subunit alpha)
- KHDRBS1 (KH RNA binding domain containing, signal transduction associated 1)
- RPS11 (ribosomal protein S11)
- MAP4K5 (mitogen-activated protein kinase kinase kinase kinase 5)
- PTEN (phosphatase and tensin homolog)
- H1-0 (H1.0 linker histone)
- PHLDA1 (pleckstrin homology like domain family A member 1)
- ELF3 (E74 like ETS transcription factor 3)
- EXT1 (exostosin glycosyltransferase 1)
- GPCPD1 (glycerophosphocholine phosphodiesterase 1)
- ARHGAP32 (Rho GTPase activating protein 32)
- LIMS1 (LIM zinc finger domain containing 1)
- SMG7 (SMG7 nonsense mediated mRNA decay factor)
- VMP1 (vacuole membrane protein 1)
- GLG1 (golgi glycoprotein 1)
- GRAMD1B (GRAM domain containing 1B)
- SP3 (Sp3 transcription factor)
- YWHAZ (tyrosine 3-monooxygenase/tryptophan 5-monooxygenase activation protein zeta)
- USP3 (ubiquitin specific peptidase 3)

Decreased expression (100):
- FN1 (fibronectin 1)
- HSP90B1 (heat shock protein 90 beta family member 1)
- LMO7 (LIM domain 7)
- HSPA5 (heat shock protein family A (Hsp70) member 5)
- HSP90AA1 (heat shock protein 90 alpha family class A member 1)
- CEACAM5 (CEA cell adhesion molecule 5)
- ABHD17C (abhydrolase domain containing 17C, depalmitoylase)
- BACE2 (beta-secretase 2)
- HSP90AB1 (heat shock protein 90 alpha family class B member 1)
- LAMC2 (laminin subunit gamma 2)
- MMAB (metabolism of cobalamin associated B)
- SOX4 (SRY-box transcription factor 4)
- ATP2C2 (ATPase secretory pathway Ca2+ transporting 2)
- ITPR1 (inositol 1,4,5-trisphosphate receptor type 1)
- FAM13A (family with sequence similarity 13 member A)
- ATF6 (activating transcription factor 6)
- LIMCH1 (LIM and calponin homology domains 1)
- FMNL2 (formin like 2)
- AHNAK (AHNAK nucleoprotein)
- ATOSA (atos homolog A)
- SMURF1 (SMAD specific E3 ubiquitin protein ligase 1)
- MXD1 (MAX dimerization protein 1)
- MTUS1 (microtubule associated scaffold protein 1)
- TXNRD1 (thioredoxin reductase 1)
- SLC24A3 (solute carrier family 24 member 3)
- RPL35A (ribosomal protein L35a)
- RPL26 (ribosomal protein L26)
- CEACAM6 (CEA cell adhesion molecule 6)
- IGFBP3 (insulin like growth factor binding protein 3)
- KDM5B (lysine demethylase 5B)
- PITPNC1 (phosphatidylinositol transfer protein cytoplasmic 1)
- KATNBL1 (katanin regulatory subunit B1 like 1)
- NHSL1 (NHS like 1)
- ADAM9 (ADAM metallopeptidase domain 9)
- AK1 (adenylate kinase 1)
- GPC6 (glypican 6)
- BTG1 (BTG anti-proliferation factor 1)
- BASP1 (brain abundant membrane attached signal protein 1)
- BRAF (B-Raf proto-oncogene, serine/threonine kinase)
- CNOT2 (CCR4-NOT transcription complex subunit 2)
- SPTBN1 (spectrin beta, non-erythrocytic 1)
- HERC4 (HECT and RLD domain containing E3 ubiquitin protein ligase 4)
- APBB2 (amyloid beta precursor protein binding family B member 2)
- MDM2 (MDM2 proto-oncogene)
- STAU2 (staufen double-stranded RNA binding protein 2)
- SMYD3 (SET and MYND domain containing 3)
- SLC5A3 (solute carrier family 5 member 3)
- ZMYND8 (zinc finger MYND-type containing 8)
- RALA (RAS like proto-oncogene A)
- BNIP3 (BCL2 interacting protein 3)
- HECTD1 (HECT domain E3 ubiquitin protein ligase 1)
- SEMA3C (semaphorin 3C)
- ELF2 (E74 like ETS transcription factor 2)
- CALM2 (calmodulin 2)
- ADM (adrenomedullin)
- NLGN1 (neuroligin 1)
- RAB11FIP1 (RAB11 family interacting protein 1)
- RAI14 (retinoic acid induced 14)
- SAMD4A (sterile alpha motif domain containing 4A)
- UGCG (UDP-glucose ceramide glucosyltransferase)
- PLSCR1 (phospholipid scramblase 1)
- NR3C1 (nuclear receptor subfamily 3 group C member 1)
- IER3 (immediate early response 3)
- ANTXR2 (ANTXR cell adhesion molecule 2)
- RUFY2 (RUN and FYVE domain containing 2)
- PAG1 (phosphoprotein membrane anchor with glycosphingolipid microdomains 1)
- VGF (VGF nerve growth factor inducible)
- TTC19 (tetratricopeptide repeat domain 19)
- ASH1L (ASH1 like histone lysine methyltransferase)
- TJP2 (tight junction protein 2)
- FOXO1 (forkhead box O1)
- ZNF706 (zinc finger protein 706)
- PRKCE (protein kinase C epsilon)
- CAMKMT (calmodulin-lysine N-methyltransferase)
- KPNB1 (karyopherin subunit beta 1)
- CALR (calreticulin)
- TRPM7 (transient receptor potential cation channel subfamily M member 7)
- RABGAP1L (RAB GTPase activating protein 1 like)
- SRP72 (signal recognition particle 72)
- AGAP1 (ArfGAP with GTPase domain, ankyrin repeat and PH domain 1)
- HIPK2 (homeodomain interacting protein kinase 2)
- TMSB10 (thymosin beta 10)
- TBC1D8 (TBC1 domain family member 8)
- MCTP2 (multiple C2 and transmembrane domain containing 2)
- RPS6KA3 (ribosomal protein S6 kinase A3)
- RPL38 (ribosomal protein L38)
- DUSP10 (dual specificity phosphatase 10)
- GULP1 (GULP PTB domain containing engulfment adaptor 1)
- UBE2H (ubiquitin conjugating enzyme E2 H)
- MRPS6 (mitochondrial ribosomal protein S6)
- HNRNPU (heterogeneous nuclear ribonucleoprotein U)
- SERINC5 (serine incorporator 5)
- NAP1L4 (nucleosome assembly protein 1 like 4)
- SQSTM1 (sequestosome 1)
- DENND1A (DENN domain containing 1A)
- ZNF217 (zinc finger protein 217)
- KCNK1 (potassium two pore domain channel subfamily K member 1)
- ERO1A (endoplasmic reticulum oxidoreductase 1 alpha)
- STAU1 (staufen double-stranded RNA binding protein 1)
- SSBP2 (single stranded DNA binding protein 2)
